Transciptional Gonadal Peri-Uterine Pregnant GSE117112 2
Mus musculus, Enrichr library RNAseq Automatic GEO Signatures Mouse

Study: GSE117112
Set type: genes differentially expressed between conditions of a GEO RNA-seq study

Up-regulated or higher (250):
4933427D14Rik, 5730596B20Rik, Ablim2, Ackr1, Acot9, Adamts12, Adamts5, Adgrb3, Adgrg6, Ahnak, Akap5, Akr1cl, Akr1e1, Alb, Anapc2, Ankrd44, Ankzf1, Anxa1, Ap3s1, Arhgap27, Arhgef10, Arhgef28, Art3, Asrgl1, Atp6v0e2,
B230217C12Rik, B3glct, Baiap2, Brca2, Brip1, C1qtnf1, C9orf72, Cacna2d4, Caprin2, Castor1, Catsperg1, Cav1, Cav2, Cavin3, Ccdc39, Ccdc77, Ccdc9b, Ccl24, Ccng1, Ccser2, Cd33, Cd83, Cdc42ep2, Cdk5rap3, Cdkl2,
Cdsn, Cdyl, Cenpw, Cers5, Cetn4, Cfap36, Clec4a1, Clvs1, Col15a1, Cpne2, Cracd, Cstpp1, Ctnnbip1, Cyb561d2, Degs1, Dmxl2, Dock10, Dock4, Dpep1, E030030I06Rik, Eepd1, Efna4, Egfl7, Lbp, Elavl2,
Elp6, Epb41l4a, Epdr1, Ercc6, Ess2, Evc, Evi5l, Fabp12, Fads3, Fam177a, Fam184a, Far2, Fbxw8, Fgf13, Fmr1, Fras1, Gamt, Gbp4, Gins2, Glb1l2, Glo1, GM10718, Gm13423, Gm2011, Gm43498,
Gm43960, Gm44578, Gm6211, Gpsm1, Gramd2b, Gvin1, Hnmt, Hoxc5, Hoxd4, Hrk, Hspa12a, Hspd1-ps4, Htra3, Idua, Ift172, Il7, Inhbb, Ino80c, Iqce, Irf7, Irx3, Jph1, Jup, Kcnj15, Kcns3,
Klf6, Klhdc7a, Klhl15, Klhl5, Lars2, Lefty1, Lep, Letm2, Lgals1, Limk2, Lnx1, Lpgat1, Lrrc17, Lyst, Mastl, Metrn, Mettl27, Mmd, Mmp24, Mmp9, Mov10, Mpdz, Mri1, Mrps6, Msh2,
Mtcl2, Mycbp2, Mzf1, Nbea, Nedd9, Nicol1, Npr3, Nupr2, Olfm1, P2ry12, Pakap, Paqr7, Parp3, Pcnx4, Pcolce2, Pde7a, Pdzd2, Peg10, Phkg1, Plagl1, Plppr4, Pms1, Ppm1e, Ppp1r9a, Prkag2,
Prkca, Pkd1, Prr3, Prr32, Prrg3, Prtg, Ptchd4, Pter, Ptgfr, Rab3il1, Rad18, Rai2, Rasa2, Rbm12b1, Rbm28, Rhbdl1, Rmp24, Sag, Rpap1, Rpl19-ps11, Rras2, Rtn4rl1, Sema6a, Sgip1, Sgms1,
Slc16a7, Slc19a1, Slc22a2, Slc49a3, Slc5a3, Slf1, Slfn9, Smap1, Sncg, Sp110-ps1, Srpx2, Strn, Stx17, Sumo3, Supt4a, Syn2, Tanc1, Tcaf1, Tcaf2, Tenm4, Timp3, Tln2, Tm6sf1, Tmc3, Tmem100,
Tmem215, Tmem71, Tmt1a2, Top3a, Trabd2b, Traip, Trappc12, Trim30b, Trim35, Tslp, Tspan32, Txnl4b, Ugt1a7c, Unc119, Usp35, Usp49, Vdr, Vgll3, Vps29, Wdhd1, Zbtb14, Zfp280b, Zfp618, Zfp970, Zkscan8

Down-regulated or lower (250):
2610005L07Rik 4833439L19Rik 9430038I01Rik A130010J15Rik Abhd4 Abi3 Acacb Acot1 Acsm3 Adamts1 Adtrp Aifm2 Akap1 Aldh3b2 Ank3 Apoc1 Apoc2 Apold1 Armc7 Atad5 Atg9b Bcat2 Bpgm Bpnt1 Brap
Brd1 Bri3bp C1qbp C1qtnf12 Ca2 Calcrl Casp2 Ccdc69 Ccl5 Ccl8 Cct2 Cd200 Cdc40 Cep104 Cfap210 Chd1l Chd3 Chordc1 Ckm Clk4 Cmtm4 Crat Cxcl13 Cyp2e1 Cytl1
Dbt Dek Dhx38 Dlg3 Dmac2l Dnaaf2 Dnajb9 Dop1b Dusp28 Echdc1 Eci1 Egln1 Eif2d Elmod3 Elovl3 Elp4 Emilin1 Entpd5 Epb41 Erap1 Ercc8 Eri2 Etfdh Fgf6 Fgfr2
Fgl2 Fkbp5 Fzd7 Gale Gata5 GM11518 Gm14308 Gm14326 Gm14414 Gm15846 GM20678 Gm20716 GM20721 Gm21972 Gmeb2 Gmnn Gnao1 Gpatch4 Gprasp2 Grik5 Gzma Hadha Hadhb Hbb-bt Hdac1
Hoxa10 Hsd11b1 Hspbp1 Id2 Il6ra Ipo7 Isca1 Iscu Jmjd6 Katna1 Kcnk3 Kctd14 Kdm7a Sco1 Kiz Klhl21 Kng1 Lcn2 Lgr6 Lmo2 Lmod1 Lonrf3 Lrpprc Luc7l Magt1
Mark1 Mavs Mbd4 Mcrip2 Med1 Med11 Mgp Mif4gd Mpzl2 Mrpl27 Mrpl38 Mrps31 Ms4a6d Mtmr2 Mto1 Naip5 Narf Ncam1 Ndel1 Nkd2 Nop58 Ogdh Ogfod1 Pak1ip1 Parp1
Pcdh18 Pcyt2 Pdk4 Pdxk Pigp Pim1 Plekhh3 Plvap Polr3gl Postn Ppargc1b Ppfia4 Ppp1r10 Ppp1r15b Ppp1r16b Prpf8 Psmb7 Psmc4 Psmd13 Ptk2 Qtrt2 Rab3ip Rabep2 Rasl12 Rcc1l
Rdh10 Rhbg Rmdn1 Rmi2 Rmnd1 Rnf125 Rnpep Rpl19 Rps6 Rps6ka5 Rsad2 Rsl1d1 Rwdd3 Scd3 Scyl2 Sdc4 Sdcbp2 Sec61a2 Selenom Sephs2 Wbp4 Sgsm2 Slc16a1 Slc17a8 Slc22a23
Slc36a2 Slc3a2 Slc4a1 Slc7a7 Slc9a1 Slfn2 Slmap Snx9 Sparcl1 Spib Ss18l2 St8sia6 Stap1 Svil Synm Taf3 Tbc1d20 Tcf20 Tdp2 Tfb2m Tgfbr1 Tgoln1 Timm8a1 Timp1 Tmem38a
Tmem64 Tnfrsf21 Traf1 Traf2 Trim37 Tshz3 Tspo2 Ube2c Uba52 Ubxn2a Ufc1 Uspl1 Vipas39 Wfdc21 Xpnpep3 Zan Zc3h10 Zfp1008 Zfp143 Zfp511 Zfp523 Zfp595 Zfp960 Zfp966 Zkscan17
